Organism: Homo sapiens
Source: Enrichr library LINCS L1000 Chem Pert
Set type: genes differentially expressed after treatment with a drug or compound
Resource: https://clue.io/

Up-regulated or higher (36):
ALG6, APBA1, APOE, ARID5B, BAZ2A, BTN2A1, C2CD5, CBLL1, CCDC59, DCAF11, DNAJA2, EDEM1, ERLIN1, GGA2, GRM8, HMBS, IGHM, IGSF9B, INF2, ING1, INTS9, IRS4, KLK8, KRT31, MYO10,
NPR2, OGFRL1, PTMA, RAB11B, RGS2, RGS9, TPI1, TRIM13, UBQLN2, ZNF787, ZWILCH

Down-regulated or lower (57):
ABCA5, ABCA6, ABCG1, ABI2, AGL, AHCYL2, AMACR, ANK2, AQP1, ATP6V0C, ATXN2L, BAIAP2, BHLHE40, BMP2K, CA4, CAPN1, CCL5, CEP131, CLN8, DNPH1, DPY19L2P2, EHMT1, EPHA3, HCN2, HDAC6,
HLA-DMA, KAZN, KNOP1, LINC01565, LMO4, MELK, MLLT11, MTCL1, PGM1, PLP1, PLS3, PLSCR2, PLXDC1, PLXNA1, PODXL, POP5, RNASEH2A, RUSF1, RUVBL1, SH3BP5, SIKE1, SLC22A1, SLC29A1, SLC38A6, SOD2,
SOX11, SPINK2, SPPL2B, SSTR3, TMEM109, WASHC4, XBP1

Gene set: CPC014 HA1E 6H-BRD-K05104363-10.0
